Gene set: GABBR1 knockdown 96h A375
Species: Homo sapiens
Database: Enrichr library L1000 Kinase and GPCR Perturbations
Set type: genes differentially expressed after knockdown, knockout, mutation or overexpression of the named gene
Resource: https://clue.io/

Up-regulated or higher (300):
RPL39, SLC2A9, RELB, RAP1GAP, ZNF669, ERBB4, NPM3, SESN1, OGFOD2, GRIN2A, WRNIP1, KCNN1, SCN8A, CCDC22, LINC01558, SCGB1D1, PAFAH1B2, SLC25A10, KCNJ1, KANK3, SMIM2, EFCAB14, RPL35A, AGFG2, SH2D3C,
LENEP, HPX, TM9SF2, SPATS2L, YIPF3, SLC25A24, BMS1, MYL4, ADGRE5, EPB41L3, PIERCE1, PDPK1, CES3, MTPAP, OR7C2, RXFP3, SAP30L-AS1, VPS33A, CYP27B1, PAOX, HOXD9, ZFY, GRIN1, CTTN, LOC646934,
RAB21, DNAI1, TIPRL, CCDC57, ZMYM6, DBT, ZNF280B, GSDMD, NECTIN3, DMC1, POGZ, TMBIM4, EDC3, CENPA, SLC8A1, LILRB1, NSUN7, GPR161, EVI2B, VAMP2, CEACAM4, CCDC93, PSG11, CHN1, TBL1Y,
ACVR1B, H3-4, CDH22, SSX5, CREB3L1, DDX3Y, CREB5, H2BC12, PRRG3, ZNF211, KRT34, TEX30, SIK2, H2AC15, KRT31, CFAP46, RAMP3, COL4A1, HOXA11, DUT, DBF4B, SARDH, ETV2, LOC441204, UTY,
LINC00652, SOX4, DENND2D, MYH3, REST, FARS2, WSCD2, CSNK1E, RGS6, HCG4B, PPFIBP1, ADRB3, G6PC2, MSI1, RBPJL, LAMB3, DOCK5, OSGEP, MYO1F, CDC37L1, YPEL1, WWOX, RECQL, DOCK3, IGFALS,
ATXN8OS, CCR4, SLCO5A1, KMT2D, MYF5, AMACR, CHRD, MANEA, JAK2, CPSF4, MCC, LZTR1, CSNK1A1, PAX2, HERC4, CDKAL1, CCT8L2, GGA1, ASIC2, DNAH3, EPCAM, PMFBP1, RAD1, NOL10, KRT33B,
GTF2A1, KDM5A, ZNF771, PCYT2, NR5A1, SMG6, LZTS3, C8G, FUBP1, SLC6A13, MYH6, GPR135, REPS1, HES2, GNAT2, GNAI1, CDH3, IL15, MYL12B, HAUS3, ARL4A, LCP2, YY1, RPS17, PROP1,
TRIM27, PTPN9, ATP6V0E1, TARBP1, CLTA, SNAPC3, CDKL1, H3-3B, FBXL8, RPL23AP7, FAM174C, PGK2, OGT, ELL2, CTAGE1, GRK3, TRHR, DHX15, PSMD9, MXD3, FAM50B, CLEC4A, H3C6, RNF40, INE1,
KDSR, CUEDC2, ASB6, LARP7, RPL7, ZFP36, NCLN, ANKRD13C-DT, RAB3GAP2, CHUK, GPR153, SEL1L, BMPR1A, CD46, KCNJ14, CYP1A2, IFT27, CDKN2D, BRD1, TMEM151B, ZNF460, MAP2K5, XKR8, UBA6, LOC100506571,
RPL3L, SPATA2, LINC01963, SYT12, ZNF484, FAM76A, LANCL2, DKK2, INHBC, PACS2, CKAP4, EIF2S1, CREBBP, MOSPD1, RING1, IL21R, ABL2, COA7, MGAT5, H4C7, ZNF287, HUS1, AIRIM, XPO4, ZFC3H1,
APAF1, TNMD, PTGS2, CNTNAP3B, CCL27, PPP4R4, ISYNA1, DHX29, EMX1, SIAH1, SLC22A14, FLJ20712, PVT1, MCF2L, KRT12, ACTL7A, CYB5R1, MMP27, ABCA6, DIO3, GAS8-AS1, MYL5, OBP2A, MSH4, EIF4G2,
CAMK1, ZNF112, IVD, MORC2, LYSET, DTNA, DSN1, ADARB2, GFER, SYNE2, CRTC3, DMPK, EBNA1BP2, ACAP2, TK1, SLC9D1, RHOBTB2, NR0B2, GEMIN7, GRIK1, ITGA2, CEP104, PASK, DUSP4, RNF126P1

Down-regulated or lower (300):
VAPB DNAJA3 CD247 DENND1C EVPL HEATR3 CRCT1 MLL4 TUBB4B ADAM8 NECAB3 ABCG4 SMO ZSCAN32 DCTN5 UCKL1 SLC35A3 MAP3K10 ALKBH1 TIAL1 CFAP69 SIRAL2 HEYL RHBDF2 SLC25A42
SLC52A2 FZR1 TRAPPC14 STK25 KCNJ13 KRT37 ANKZF1 DMTN URGCP PPCS FUZ ERC1 PTGDR2 TM9SF1 GML POLDIP2 NFATC4 CHMP2A PRSS21 ARFIP1 TPT1 IHH SORBS1 NF1 BLVRA
BARX1 CADM3 ATG13 NUP85 RINT1 C6orf15 ERP44 ATP2B4 PRPF38B CHMP1A MIIP CHPF OR1A1 NKX6-1 SNRNP200 DNM1 RPL22 BMPR1B POU6F1 TMCO1 PLSCR1 MTSS2 UBE2L3 APEX1 TTC39A
C9ORF38 CDH8 FANCC ANGPT1 RPS10 MADD CASKIN2 LINC00328 CD5 PUF60 SMUG1 DDX11 ATAD2B GLRA1 TXNL4B RXRB KIF1C LOC100129648 CCL22 ARHGEF26 NUP188 NKX2-8 FAXDC2 SLC15A1 RECQL5
CDC50A STMN3 VENTX PRP4K ORC2 ZAP70 GPR3 TIMM8B TREH CA14 SIM1 GABARAPL2 RS1 SLC43A1 ASPA RBM34 RPL30 MAP3K11 DYNLT3 CAT KHDRBS2 ARF3 ARHGAP33 RPS15A RPLP0
FRS3 ARSL RPL32 APBA1 DCAF15 NTN3 POLR2J2 SLC6A9 APOL6 CELSR1 ATG4A SCUBE3 CACNA1E THRA MAPK1IP1L PHLPP2 FOXD3 DPY19L1P1 IBA57 IPPK PPIA KCTD2 RPL7A FAM131B LINC00472
ANK1 CPNE3 SMAD4 MYH13 ZBTB48 CBX8 ADAM15 CYP27A1 ATP1B4 SGCA NMUR1 LIMK1 YJU2B KLRA1P ADAM10 ACKR2 GAPVD1 ZNF410 GCGR GRK2 RUSF1 INKA2 PDX1 ARRB1 CTRC
RPS29 APOBEC3F USP16 DEF8 ASRGL1 TMEM94 RHO SYK BCAN CIDEC STK11 SCARB2 DLX6 BNIP1 RPL3 FASTKD2 FBXL2 SOX3 MAL MLNR INO80B SYNRG MAGI2 NDUFV2 HNF1B
ZFPL1 GREB1L ABCC1 CFAP70 MAZ DIPK2B GRID2 ALG12 CDC25A CBLC LOC729799 PDCD6IP RPS13 RPL13A MECP2 CSNK1G3 LFNG TNFRSF21 TSC22D4 FKBP11 UBE2L6 ILK CNPY2 PARP6 SNAP25
TAF2 KCNQ4 SLC28A3 MKRN3 RPS6 IFNAR2 GRWD1 RPL37 HADHA SSTR1 LEPROT MYCT1 GLI1 VHL NQO1 POLR3F COG4 SNRNP40 RAB35 NHERF4 RNF208 GABRA3 ACTR6 MTTP MVK
ANTXR1 GLB1L BAG1 ANP32CP RPS18 KHDRBS1 FMO6P LMF1 ABO UGGT1 RPL34 PDCD4 EZH1 FGF3 TNK1 WIF1 DGCR11 TONSL ARHGAP17 ALDOAP2 STX16 MAS1 UPK2 ZNF783 GJB4
ERC2-IT1 COL19A1 ZDHHC14 KIR3DX1 EMC3 OR1D2 GMFG CTDNEP1 UBE2M GPR107 DCP1A OBSCN DIS3 SCARB1 FZD5 KMT5A POU3F1 ETV3 SNX29P2 RPS27A ACADVL HDAC7 SZRD1 TCN2 TYRO3
